# carcinine-3242

Organism: Homo sapiens
Source: Harmonizome dataset CMAP Signatures of Differentially Expressed Genes for Small Molecules
Set type: small molecule perturbation
Association: gene-small molecule associations by differential expression of gene following small molecule perturbation
Measurement: gene expression by microarray

Increased expression (99):
PLAU, PAIP2B, KAT6A, JRK, NEURL1, DRD2, STMN1, SFI1, TRMT9B, NCOA2, TBX5, UPF3A, MIA3, DUSP13B, TMED7, FAM30A, CYTH1, NUDT4, TMOD1, NSD3, CD82, PIM2, TICAM1, ARL3, IRF2BP1,
MTCP1, DNAAF11, IDI2-AS1, NDRG2, MVB12B, A1CF, MARS1, RFNG, SEMA6A, RAPGEF5, FAXDC2, ATOSB, ICOSLG, DDB1, MAPK13, ENTPD4, CLEC11A, MBNL2, TAOK2, ZNF423, PLCD1, ZFPL1, SCAMP1, TAF1, HIVEP3,
TRD, KDM6B, BTG2, FZR1, PHTF2, SUGP1, PTPN21, WSCD1, PCSK6, ASPH, KRT6B, SEMA3F, PARG, ATP7A, PHC3, KAZALD1, IGFBP5, MAN2A2, CACNA1H, LMO2, B3GNT4, RPS6KA2, OR10J1, PRPF18, CBL,
GABBR2, RIN2, HOXC8, PDCD4, CPLANE1, BIN1, ZW10, ATP6V0A1, DEPDC5, MCF2L, WDR48, GGT1, MDM4, PALM, DMTN, PIP5K1A, STYK1, BET1L, CDC25C, ESR1, B3GNT2, SLC35E2A, ZNF862, COL5A2

Decreased expression (97):
- ACAD10 (acyl-CoA dehydrogenase family member 10)
- PCDHB13 (protocadherin beta 13)
- PTDSS2 (phosphatidylserine synthase 2)
- EXO5 (exonuclease 5)
- NECAB3 (N-terminal EF-hand calcium binding protein 3)
- ABLIM3 (actin binding LIM protein family member 3)
- FBXL6 (F-box and leucine rich repeat protein 6)
- GIT1 (GIT ArfGAP 1)
- MMP15 (matrix metallopeptidase 15)
- ADPRM (ADP-ribose/CDP-alcohol diphosphatase, manganese dependent)
- C1orf159 (chromosome 1 open reading frame 159)
- MINDY3 (MINDY lysine 48 deubiquitinase 3)
- H4C11 (H4 clustered histone 11)
- STAG3 (STAG3 cohesin complex component)
- XPNPEP3 (X-prolyl aminopeptidase 3)
- ERCC4 (ERCC excision repair 4, endonuclease catalytic subunit)
- VWA1 (von Willebrand factor A domain containing 1)
- ZNF696 (zinc finger protein 696)
- BBC3 (BCL2 binding component 3)
- EPB41L5 (erythrocyte membrane protein band 4.1 like 5)
- WDR91 (WD repeat domain 91)
- SCN1B (sodium voltage-gated channel beta subunit 1)
- TPCN1 (two pore segment channel 1)
- NPIPB15 (nuclear pore complex interacting protein family member B15)
- SUZ12P1 (SUZ12 pseudogene 1)
- DNAL4 (dynein axonemal light chain 4)
- LOC100287590
- STX5 (syntaxin 5)
- EFNA3 (ephrin A3)
- YJU2B (YJU2 splicing factor homolog B)
- CCZ1B (CCZ1B vacuolar protein trafficking and biogenesis associated)
- SECTM1 (secreted and transmembrane 1)
- F3 (coagulation factor III, tissue factor)
- UBE2L6 (ubiquitin conjugating enzyme E2 L6)
- PLEKHO2 (pleckstrin homology domain containing O2)
- MC1R (melanocortin 1 receptor)
- NIPAL2 (NIPA like domain containing 2)
- FLCN (folliculin)
- FKBPL (FKBP prolyl isomerase like)
- IGFBP6 (insulin like growth factor binding protein 6)
- NALF2 (NALCN channel auxiliary factor 2)
- CORO2A (coronin 2A)
- CALCOCO1 (calcium binding and coiled-coil domain 1)
- SAYSD1 (SAYSVFN motif domain containing 1)
- CERS4 (ceramide synthase 4)
- LRRC20 (leucine rich repeat containing 20)
- RHPN1-AS1 (RHPN1 antisense RNA 1)
- CYP26A1 (cytochrome P450 family 26 subfamily A member 1)
- TAF13 (TATA-box binding protein associated factor 13)
- MVP (major vault protein)
- RPL23AP32 (ribosomal protein L23a pseudogene 32)
- SHARPIN (SHANK associated RH domain interactor)
- RNF122 (ring finger protein 122)
- CNGB3 (cyclic nucleotide gated channel subunit beta 3)
- STAG3L4 (STAG3 cohesin complex component like 4 (pseudogene))
- NEK11 (NIMA related kinase 11)
- FBRS (fibrosin)
- ARRB1 (arrestin beta 1)
- ZNF212 (zinc finger protein 212)
- FAAP100 (FA core complex associated protein 100)
- POM121 (POM121 transmembrane nucleoporin)
- ZBED8 (zinc finger BED-type containing 8)
- ZNF219 (zinc finger protein 219)
- DSCAM (DS cell adhesion molecule)
- DAPP1 (dual adaptor of phosphotyrosine and 3-phosphoinositides 1)
- XRCC2 (X-ray repair cross complementing 2)
- BSPRY (B-box and SPRY domain containing)
- PLEKHF1 (pleckstrin homology and FYVE domain containing 1)
- PTPRU (protein tyrosine phosphatase receptor type U)
- GINS4 (GINS complex subunit 4)
- HAUS2 (HAUS augmin like complex subunit 2)
- H3C2 (H3 clustered histone 2)
- F2R (coagulation factor II thrombin receptor)
- HTR1E (5-hydroxytryptamine receptor 1E)
- ZNF446 (zinc finger protein 446)
- HYAL2 (hyaluronidase 2)
- ANXA2P3 (annexin A2 pseudogene 3)
- TMC7 (transmembrane channel like 7)
- PRAMEF11 (PRAME family member 11)
- KCNK15 (potassium two pore domain channel subfamily K member 15)
- TRPM4 (transient receptor potential cation channel subfamily M member 4)
- ACTL8 (actin like 8)
- TRIM25 (tripartite motif containing 25)
- KDM5C (lysine demethylase 5C)
- KCNF1 (potassium voltage-gated channel modifier subfamily F member 1)
- ZFP30 (ZFP30 zinc finger protein)
- H1-3 (H1.3 linker histone, cluster member)
- ZNF652 (zinc finger protein 652)
- EMID1 (EMI domain containing 1)
- GTF2H3 (general transcription factor IIH subunit 3)
- SBNO2 (strawberry notch homolog 2)
- ODAD2 (outer dynein arm docking complex subunit 2)
- PITX2 (paired like homeodomain 2)
- SCAI (suppressor of cancer cell invasion)
- OVOL1 (ovo like transcriptional repressor 1)
- TMEM209 (transmembrane protein 209)
- KLK5 (kallikrein related peptidase 5)
